Gene set: BRD-K56751279_Y-39983_HS578T_3_h_3.33_um
Species: Homo sapiens
Database: Harmonizome dataset LINCS L1000 CMAP Signatures of Differentially Expressed Genes for Small Molecules
Set type: small molecule perturbation
Association: gene-small molecule associations by differential expression of gene following small molecule perturbation
Measurement: gene expression by L1000 assay

Increased expression (38):
TGFB1 NFIL3 AKR1C3 AKR1C2 DNM1 TRIO CD9 FHL1 POSTN 1060P11.3 ZMYM2 EMP3 ME1 PEX11A G0S2 CTSH OLFM1 LOX GABRE ACTR2 NQO1 ASPH S100A9 MALL AKR1C1
GPX3 SDC2 PFKP RGS2 HP TIMP3 DTX4 SLC11A2 PLAT SOX11 MEF2C RHOBTB3 LTF

Decreased expression (51):
ABLIM1, AEBP1, APOD, BAMBI, BTG1, BTG2, CCN1, CCN2, CCND2, CD24, CITED2, DACH1, DEPP1, EDN1, EDN3, EED, ENPP2, GADD45B, GGCT, GIMAP6, HAL, IER2, IFI27, IFITM1, IGF1R,
INHBA, JUN, KLF6, LAMA3, LGR5, MME, MMP12, MT1H, MT1X, NPIPB3, NR2F2, NRCAM, OSR2, PEG10, PMAIP1, PPA1, SERINC5, SFRP4, SNAP25, STAR, STAT1, SULF1, TFF3, THBS1, TOB1,
ZFP36L2
